Gene set: Larotrectinib sulfate_AN3 CA
Species: Homo sapiens
Database: Harmonizome dataset Tahoe Therapeutics Tahoe 100M Perturbation Atlas
Description: Larotrectinib sulfate perturbation in AN3 CA cell line (Tahoe Therapeutics)
Set type: drug perturbation
Association: gene-drug perturbation associations by differential expression of gene following drug perturbation
Measurement: gene expression by RNA-seq

Increased expression (100):
PRKG1, MGP, SEPTIN11, PRELID2, NPM1, GSE1, EXOC4, FNIP1, IMMP2L, CAMTA1, TMSB4X, RAD51B, HNRNPA1, NUMA1, H1-4, KAZN, ITGAV, QKI, TNIP1, HOXC6, ZBTB20, HNRNPH1, HMGB2, TOP2B, SQSTM1,
VPS13C, SOX6, MYH9, SFTPA2, FGFR2, OGA, DHRS3, FER, EIF3A, UTRN, VEGFA, SEMA6A, USP9X, BCAS3, OPTN, HOXA3, SRRM2, RPL3, EEF1A1, PTMA, HSPA8, CCNG2, SET, SERPINB6, ATG10,
TTC17, APBB2, TBC1D5, RAD50, NCOR2, WWOX, FAF1, VPS41, CENPF, MAP3K2, ARID1B, IGF2R, SPTBN1, CAPRIN1, ZNF292, STAT1, SMAD6, TAF15, ARL6IP1, HSPA4, LUC7L3, PELI1, OSBPL10, H1-2, PRKD1,
CDK19, DBN1, PIK3R1, KLHL24, SERINC1, WWC2, DNAH14, XRN2, FOXC1, GIGYF2, DNAAF9, MKRN1, FOXP1, SLC3A2, GULP1, ATM, SMAP1, CKAP5, PRKN, SKIL, AHNAK, TIAL1, EIF4B, ZNF532, SMC1A

Decreased expression (100):
PEG10, GAPDH, HSP90AA1, B3GALT1, CADM2, PDE4D, ARIH1, TPK1, HMGA1, NFAT5, VIM, PKM, NDRG1, EGR1, AFF4, ERBIN, PDIA3, FBXO11, TEAD1, ELOVL5, SCD, CTBP2, RAB7A, ENO1, TSHZ2,
TMSB10, HSP90B1, FTL, HSPA9, REV3L, RCOR1, PSMD14, FTH1, ERO1A, MTDH, HSPA5, TOP1, ANKRD17, RPLP1, SENP6, RPS6, POTEF, MSRB3, LDHA, GBE1, CSNK1A1, RPL35A, ASH1L, HMGB1, ACTG1,
TIMP2, NFIB, UBE2D3, GOLGA4, ADIPOR2, ZMIZ1, ITGB1, KMT2C, ZC3HAV1, HNRNPC, SREBF2, RBPJ, MAP1B, DDX56, TXNRD1, MT2A, SIK3, GPC6, KDM5B, ARID4B, RPS23, CDK13, TSC22D2, RPS8, DHX36,
KDM2A, GLS2, JMJD1C, PUM2, TPM4, RPS25, P4HB, AGO3, RBM25, TBL1XR1, SLC6A8, KDM6A, HSP90AB1, UBE2R2, UBR3, SERBP1, RPL8, SMC5, NOP58, ANKHD1, CHD1, WASL, IARS1, RPL28, BSG
